# TMCO1

Organism: Homo sapiens
Source: CM4AI KOLF21J CRISPRi Gene Perturbation Atlas, Harmonizome

Up-regulated genes (242):
ABCB9, ACVR1, ADAM29, ADRA1D, ADTRP, AGR3, ALOX15B, ALX4, AMH, ANKRD22, ANKRD55, ANKRD62, AP5Z1, APOA5, APOLD1, ASB4, ASCL1, ATOH8, BARX1, BLTP1, BMP5, BRDT, C1QL3, C8orf48, CAND1,
CARD9, CARF, CCN3, CCNA1, CCNI2, CCR9, CD48, CELF3, CEP170, CHRNB4, CIDEA, CIMIP6, CLDN9, CLIC2, CNR2, CNTF, COL15A1, CRB1, CRIP2, CST9L, CTF1, CTRB1, CXorf58, CYLC2, CYP4B1,
CYP51A1, DBH, DEFB107B, DEFB131B, DGCR6, DNAAF2, DNAH12, DNAI2, DOK7, DRC12, DSG3, EDAR, EIF2S3B, EMP1, ESS2, FAM161B, FAM234A, FAM86B1, FANCL, FBXW10B, FGF7, FPR1, FPR2, FSHR, GALR3,
GARIN1A, GASK1B, GIN1, GJC2, GLB1, GOLGA6B, GPBAR1, GPR26, GRID1, GSC2, GTF2A1L, GUCY1A1, GUCY2F, GZMM, HAS1, HAVCR1, HBG2, HEG1, HES2, HINT2, HMGB4, HSD11B1, HTD2, HTR6, HTRA4,
HYOU1, IFNK, IL17D, IL40, IST1, ITGA10, IZUMO4, KASH5, KCNA7, KDM1B, KLB, KLHL6, KLKB1, KLRF1, LEP, LGALS12, LHFPL7, LMX1A, LST1, LURAP1L, LYZ, MAP3K7CL, MARCOL, MBOAT4, MEP1A,
MKI67, MOV10L1, MPL, MS4A13, MUC22, MUC7, MYL10, MYO10, MZB1, NDST3, NKX2-2, NPIPB7, NPIPB9, NR0B1, NR1I3, NT5DC4, NTSR1, NUDT1, NUGGC, NUP85, NUPR1, OCM, OLAH, OR1A1, OR2A7,
OR2T8, OR56A3, OR9H1, OXER1, PAFAH2, PCDHGA3, PHOSPHO1, PIH1D2, PLA2G4E, POU5F2, PPEF2, PPP1R13B, PPP1R16A, PRAP1, PRSS21, PRSS22, PSKH2, PSMA8, PTH2, PTPN7, QRFP, RAI2, RALGAPB, RCN3, RGS4,
RHCE, RHOQ, RNASE10, RNASE6, RNF113B, RNF183, RNF39, RSAD2, RTN4RL1, S100A9, SAXO2, SBK2, SBK3, SCYL2, SEC62, SEL1L2, SELPLG, SERTM2, SHC3, SHISA8, SLC1A1, SLC22A10, SLC36A2, SLC45A2, SMIM22,
SMPD3, SOFU1, SP7, SPATA2, SPDYE6, SPEM1, SRL, SST, ST18, STMND1, TAF9B, TAS2R39, TBPL2, TBX18, TCAF2, TCEA3, TCP11, TDO2, TIGD6, TIMD4, TLE6, TM4SF20, TMEM171, TMEM204, TMEM74B,
TMPRSS7, TNFRSF18, TPTE, TSEN34, TSKS, TTC21A, TTC6, TUBA3D, UBXN10, UGP2, UNC93A, WDR87, ZAP70, ZAR1, ZFP2, ZNF219, ZNF226
